# NVP-BSK805

Organism: Homo sapiens
Source: Enrichr library LINCS L1000 Chem Pert Consensus Sigs
Set type: genes differentially expressed after treatment with a drug or compound
Resource: https://maayanlab.cloud/sigcom-lincs/#/Download

Up-regulated or higher (247):
FAR2, GEM, SGK1, QPCT, FXYD2, HOPX, DPYSL2, CLIC5, CETN2, DIPK1A, TYRP1, CKS2, BBOX1, HMGCS1, TMEM158, HTATIP2, SLC1A1, MSMO1, NSDHL, ALCAM, SLC38A6, SLC7A11, FADS2, AQP3, EVI2A,
IDH1, OAT, HMGCR, PERP, CUTA, SLC19A2, RNF5, SLC16A6, SLC2A6, CD55, OSBPL3, CDKN1B, ACOT13, ATOX1, CCL19, MME, NDE1, SFTPA2, PPL, RRS1, ADD3, ZBTB18, DDAH1, STUB1, ERBB3,
HTRA1, PEG10, VDR, SREBF2, CCN1, LDLR, TIMM17B, TIPARP, NUPR1, PNPLA3, MMP1, WIPI1, DUSP4, RDH11, NCOA2, RNF128, AREG, ORAI3, NETO2, SLC1A4, GULP1, EXPH5, ERG28, DYNLT3, KLHL24,
CHI3L1, OSBPL1A, SOX9, IL7R, LACTB2, CSTA, YPEL5, HMG20B, PIR, PHYH, HMOX1, LSS, ARG1, DNAJB9, ATP6V1G1, BCL2A1, WASHC4, CD46, MUC5B, ADGRG6, PANK3, SYBU, MVP, DPP4, SLC38A2,
CR2, CRYM, ALDOC, FDPS, EMP2, KLK6, NAV2, GPX4, S100A12, NDUFA7, SPRY2, TNC, CD58, CNN3, HMGA2, IDI1, BTG1, TPP1, ECM1, FDFT1, PCTP, TFPI, TM7SF2, ARHGAP29, INSIG2,
DBI, INSIG1, SDCBP, TRPV2, CTSD, MREG, CYB5A, PPM1A, WDTC1, GPNMB, NDUFB1, SRD5A1, LYZ, S100A11, SLC6A14, DHCR24, CRISP3, IFI27, MCOLN1, TUBA1A, SQSTM1, ASAH1, CEMIP, TRIB3, SPP1,
CEACAM5, RRAGD, TUBB2B, CCNG2, LPIN1, GLRX, GALNT6, TRIM2, GPR137B, IFIT1, TXN, LCN2, SERF2, F5, MGLL, TMSB15A, SQLE, WFDC2, FADS1, FAP, SORL1, QPRT, ACSL1, SH3BGRL3, MFSD1,
SH3BP4, ELOVL4, SCEL, BEX4, KYAT3, LY96, CXCL14, CEACAM6, TXNRD1, THBS2, CYP51A1, ACAT2, FASN, SMPDL3A, CDH1, LIPA, DHCR7, SC5D, LSM5, CST1, CTSA, CSTB, PLXNC1, MGST3, BAG3,
GCA, RRAGC, COL10A1, TSPAN8, KRT15, VAT1, PHLDA2, HSD17B7, TACSTD2, IFI6, ZNF217, MYO1D, HCFC1R1, HS1BP3, SCD, KRT23, CD52, AHNAK2, SECISBP2L, RAB5B, NEU1, GREM1, OAS1, CPA3, DKK1,
ITGBL1, CTSK, GNPDA1, NQO2, STEAP1, NPC1, RAPGEF5, HPCAL1, RAB32, GPX2, TCN1, MOXD1, SLC12A2, HLA-DQA1, PHLDA1, PELI1, NPC2, PRODH, HPGD, CYFIP2, IGF2BP2, BEX1

Down-regulated or lower (250):
TNFSF10, ANXA10, ID1, FPGS, CXCL6, TGFBI, STAP2, FOXO1, FOXL2, KCNJ16, NKX2-2, BAG2, COPS7A, ECPAS, NDN, CCL8, PLOD2, ID3, IRF1, MCM7, CKM, NLE1, LAMB1, NCAPG2, EIF4H,
P2RY14, GPRC5B, ALDH1A2, SSBP2, CSGALNACT1, SMTN, FOSB, HUWE1, FERMT2, CUL1, DLD, ACTA1, TLK2, ADCY7, KRT17, APOL1, IQGAP2, RBM28, SLC39A14, RANBP1, CRYAB, GNLY, FKBP11, LIMA1, MYOT,
MRTO4, CDC20, CD1D, ENC1, DLK1, BOP1, WDR1, U2AF1, KLF4, COL4A6, CDC45, BUD23, MPPED2, CRYBG3, NCAM1, YBX3, PFAS, PFN2, CCL4, PRMT1, PEG3, MT1E, MAN1C1, MAPRE1, EIF3D,
TKTL1, TEAD4, PRPF31, NLRP2, CDC6, CKB, MT1G, CHGB, HLTF, DHRS2, PTBP1, MIS18A, RPS4Y1, RUVBL2, MSX1, CASP10, GZMB, EPHA4, PLAGL1, EIF4G3, PPP1R13B, MXRA7, OGFOD3, IMPDH2, MACF1,
PUS7, CAPZB, FHL1, RHOBTB3, CCNE1, DIRAS3, CHD4, DBN1, INAVA, IDO1, PTGS2, TGFB1, TNNC1, BMP2, FOSL2, KANK2, DHRS3, RBP1, CA2, TLR4, EFHD2, MYBPC1, SLC1A3, DNAJC2, FXYD6,
MRC2, CXCL5, GFPT2, PNMA8A, FEZ1, PRAME, EIF5A, GPM6B, ATAD2, ADCY3, PSMC3, MYBL2, PCSK1, DSE, SAE1, GLIPR1, SSRP1, RRP12, PBX3, SERPINA3, ACD, GYS1, EPHB2, HLA-B, TPD52L1,
MAGEA6, ITM2A, HSPA8, PBX1, MN1, PPP1R1A, DUOX2, RELB, KLF10, ABCA8, ODC1, ADAMTS5, ADA, CSE1L, LAPTM5, MT1F, TPM2, GZMH, MCL1, GRIA2, MAGEA3, MYBPC2, CTPS1, ALDH1A3, MICALL1,
GANAB, ITPR1, SCG5, CAVIN1, AKR1B10, SRC, CD40, GPM6A, OGN, TMEM51, MT1M, PLBD1, CNR1, MCM5, ABCF2, GKN1, ELP5, FOXG1, CYBA, CCT4, COL6A1, LDB3, VLDLR, IFNG, GAD1,
NOP2, CAND2, LIG1, DONSON, DHRS11, ZWINT, PDE8B, ABCG1, CD14, F13A1, BTG2, TXNIP, CCND2, PLTP, RAD51C, JMJD6, MYL2, EDN3, SLC2A5, PRF1, PAICS, FABP4, GNAS, E2F2, DIXDC1,
PDLIM1, TYMS, RFC2, CFD, FLNB, HIPK3, PDXK, IL13RA2, PER2, PRKD2, DTL, COL4A5, GSDME, CDKN1A, ENO3, OLFML2A, VOPP1, GZMA, RFC5, DKK2, POLR1E, RXYLT1, CBLC, ACTC1, TBC1D1
